# CPC006 SW948 6H-l-sulforophane-10.0

Organism: Homo sapiens
Source: Enrichr library LINCS L1000 Chem Pert
Set type: genes differentially expressed after treatment with a drug or compound
Resource: https://clue.io/

Up-regulated or higher (65):
- OGT (O-linked N-acetylglucosamine (GlcNAc) transferase)
- PRKG1 (protein kinase cGMP-dependent 1)
- MVB12B (multivesicular body subunit 12B)
- ATP8A1 (ATPase phospholipid transporting 8A1)
- RITA1 (RBPJ interacting and tubulin associated 1)
- TP53 (tumor protein p53)
- ZNF586 (zinc finger protein 586)
- APOE (apolipoprotein E)
- AGFG2 (ArfGAP with FG repeats 2)
- ACTL6B (actin like 6B)
- CD81 (CD81 molecule)
- PTK2B (protein tyrosine kinase 2 beta)
- REEP5 (receptor accessory protein 5)
- CDHR1 (cadherin related family member 1)
- DMAC2L (distal membrane arm assembly component 2 like)
- KLHL21 (kelch like family member 21)
- ZNF329 (zinc finger protein 329)
- ADRA1A (adrenoceptor alpha 1A)
- EIF3A (eukaryotic translation initiation factor 3 subunit A)
- PHGDH (phosphoglycerate dehydrogenase)
- IGHM (immunoglobulin heavy constant mu)
- TFPI (tissue factor pathway inhibitor)
- HADHA (hydroxyacyl-CoA dehydrogenase trifunctional multienzyme complex subunit alpha)
- HNRNPH2 (heterogeneous nuclear ribonucleoprotein H2)
- IMPG1 (interphotoreceptor matrix proteoglycan 1)
- ANKRD12 (ankyrin repeat domain 12)
- TFDP1 (transcription factor Dp-1)
- LRPAP1 (LDL receptor related protein associated protein 1)
- CGGBP1 (CGG triplet repeat binding protein 1)
- ATP6V0A1 (ATPase H+ transporting V0 subunit a1)
- HSP90B1 (heat shock protein 90 beta family member 1)
- ADCY2 (adenylate cyclase 2)
- POLD4 (DNA polymerase delta 4, accessory subunit)
- VIPAS39 (VPS33B interacting protein, apical-basolateral polarity regulator, spe-39 homolog)
- ERLIN1 (ER lipid raft associated 1)
- ARHGAP28 (Rho GTPase activating protein 28)
- PRAF2 (PRA1 domain family member 2)
- SH3BP5 (SH3 domain binding protein 5)
- ADH5 (alcohol dehydrogenase 5 (class III), chi polypeptide)
- UTP14A (UTP14A small subunit processome component)
- HEBP1 (heme binding protein 1)
- SYNGR3 (synaptogyrin 3)
- PLCE1 (phospholipase C epsilon 1)
- GAS2 (growth arrest specific 2)
- ARID4B (AT-rich interaction domain 4B)
- AASS (aminoadipate-semialdehyde synthase)
- MELK (maternal embryonic leucine zipper kinase)
- CCHCR1 (coiled-coil alpha-helical rod protein 1)
- DECR2 (2,4-dienoyl-CoA reductase 2)
- CDC40 (cell division cycle 40)
- HLA-DQB1 (major histocompatibility complex, class II, DQ beta 1)
- ATG9A (autophagy related 9A)
- ETV2 (ETS variant transcription factor 2)
- GNAI3 (G protein subunit alpha i3)
- SNCA (synuclein alpha)
- FOXC2 (forkhead box C2)
- DICER1 (dicer 1, ribonuclease III)
- BBS4 (Bardet-Biedl syndrome 4)
- ARHGAP25 (Rho GTPase activating protein 25)
- CARMIL1 (capping protein regulator and myosin 1 linker 1)
- C5 (complement C5)
- CEP97 (centrosomal protein 97)
- PTBP2 (polypyrimidine tract binding protein 2)
- DNAI2 (dynein axonemal intermediate chain 2)
- ASRGL1 (asparaginase and isoaspartyl peptidase 1)

Down-regulated or lower (44):
- AQP1 (aquaporin 1 (Colton blood group))
- CACNB1 (calcium voltage-gated channel auxiliary subunit beta 1)
- ATXN7L1 (ataxin 7 like 1)
- ETF1 (eukaryotic translation termination factor 1)
- LONRF3 (LON peptidase N-terminal domain and ring finger 3)
- XBP1 (X-box binding protein 1)
- CPNE6 (copine 6)
- IQGAP1 (IQ motif containing GTPase activating protein 1)
- CRB1 (crumbs cell polarity complex component 1)
- CHCHD7 (coiled-coil-helix-coiled-coil-helix domain containing 7)
- CHL1 (cell adhesion molecule L1 like)
- CAPRIN2 (caprin family member 2)
- NALF2 (NALCN channel auxiliary factor 2)
- DOCK2 (dedicator of cytokinesis 2)
- SGF29 (SAGA complex associated factor 29)
- CSGALNACT2 (chondroitin sulfate N-acetylgalactosaminyltransferase 2)
- CNDP2 (carnosine dipeptidase 2)
- ASPH (aspartate beta-hydroxylase)
- COPB2 (coat protein complex I subunit beta 2)
- CAST (calpastatin)
- EPHX2 (epoxide hydrolase 2)
- DIP2A (DIP2 acetate--CoA ligase A)
- EHD1 (EH domain containing 1)
- NIPSNAP1 (nipsnap homolog 1)
- SKIC2 (SKI2 subunit of superkiller complex)
- ARPP19 (cAMP regulated phosphoprotein 19)
- IER3 (immediate early response 3)
- NR2E3 (nuclear receptor subfamily 2 group E member 3)
- ACTB (actin beta)
- EPB41L2 (erythrocyte membrane protein band 4.1 like 2)
- AKT1 (AKT serine/threonine kinase 1)
- RXYLT1 (ribitol xylosyltransferase 1)
- SPAG7 (sperm associated antigen 7)
- CDKN2D (cyclin dependent kinase inhibitor 2D)
- BZW1 (basic leucine zipper and W2 domains 1)
- ARID5B (AT-rich interaction domain 5B)
- DDR2 (discoidin domain receptor tyrosine kinase 2)
- GPAA1 (glycosylphosphatidylinositol anchor attachment 1)
- ZMYM2 (zinc finger MYM-type containing 2)
- HNRNPL (heterogeneous nuclear ribonucleoprotein L)
- DNAH6 (dynein axonemal heavy chain 6)
- OXA1L (OXA1L mitochondrial inner membrane insertase)
- AKR1C3 (aldo-keto reductase family 1 member C3)
- COL11A1 (collagen type XI alpha 1 chain)
